Organism: Homo sapiens
Source: Harmonizome dataset NIBR DRUG-seq U2OS MoA Box Gene Expression Profiles
Set type: drug perturbation
Association: gene-drug perturbation associations by differential expression of gene following drug perturbation
Measurement: gene expression by RNA-seq

Increased expression (23):
RPLP1, COX6B1, RPS15, RPS21, OST4, RPL38, RPLP2, RPS29, RPL37A, RPS27, RPL18, RPS19, RPS10, RPL35A, C19orf33, UQCR10, MZT2B, RPL27, KLRC3, RPL8, ROMO1, RSL24D1, TMSB10

Decreased expression (43):
- RPL11 (ribosomal protein L11)
- NFKBIA (NFKB inhibitor alpha)
- LRRC37B (leucine rich repeat containing 37B)
- RPS14 (ribosomal protein S14)
- RXYLT1 (ribitol xylosyltransferase 1)
- MYL6 (myosin light chain 6)
- PPDPF (pancreatic progenitor cell differentiation and proliferation factor)
- RBPJ (recombination signal binding protein for immunoglobulin kappa J region)
- HRNR (hornerin)
- TARDBP (TAR DNA binding protein)
- IFNGR1 (interferon gamma receptor 1)
- UBAP2 (ubiquitin associated protein 2)
- CMTM3 (CKLF like MARVEL transmembrane domain containing 3)
- SF3B6 (splicing factor 3b subunit 6)
- CDC20 (cell division cycle 20)
- DCAF7 (DDB1 and CUL4 associated factor 7)
- FRMD5 (FERM domain containing 5)
- CERS6 (ceramide synthase 6)
- SATB2 (SATB homeobox 2)
- DAND5 (DAN domain BMP antagonist family member 5)
- GFM2 (GTP dependent ribosome recycling factor mitochondrial GFM2)
- RNF11 (ring finger protein 11)
- SPG21 (SPG21 abhydrolase domain containing, maspardin)
- C1orf216 (chromosome 1 open reading frame 216)
- TOR1B (torsin family 1 member B)
- LDHB (lactate dehydrogenase B)
- ZSCAN29 (zinc finger and SCAN domain containing 29)
- GOLGA4 (golgin A4)
- MAGED1 (MAGE family member D1)
- BRF2 (BRF2 general transcription factor IIIB subunit)
- ALDH9A1 (aldehyde dehydrogenase 9 family member A1)
- KIF5B (kinesin family member 5B)
- WTAP (WT1 associated protein)
- RBFOX2 (RNA binding fox-1 homolog 2)
- ARFGAP1 (ARF GTPase activating protein 1)
- TUBA4A (tubulin alpha 4a)
- KRT81 (keratin 81)
- CDC42BPA (CDC42 binding protein kinase alpha)
- STYXL1 (serine/threonine/tyrosine interacting like 1)
- ZNF740 (zinc finger protein 740)
- SAV1 (salvador family WW domain containing protein 1)
- NMRK1 (nicotinamide riboside kinase 1)
- KDM4B (lysine demethylase 4B)

Gene list: AA-35-VH74_10uM
Dose=10uM, Piribedil, Dopamine D2 Agonists;alpha2-Adrenoceptor Antagonists;Dopamine D3 Agonists targeting DRD2, DRD3 (Novartis, 4850)
Link: https://pubchem.ncbi.nlm.nih.gov/compound/4850
